VASH1
Homo sapiens, Harmonizome dataset CM4AI KOLF21J CRISPRi Gene Perturbation Atlas

vasohibin 1.  (NCBI Entrez Gene Database, 22846)

Set type: gene perturbation
Association: gene-gene perturbation associations by differential expression of gene A following perturbation of gene B
Measurement: gene expression by RNA-seq

Increased expression (238):
HTR6, GJB1, AADACL4, DAPP1, PAX7, PAX4, ARHGAP36, SIGLEC5, FLI1, TAL2, PECAM1, GJB4, TBX15, PARP3, VTN, CTRC, SLC16A11, CYP2E1, NXPH3, ADRB2, CD160, UGT1A8, MILR1, REN, SLC5A11,
UBE2U, RHO, IL2RB, TAS2R19, BMP5, PTGS2, RSPH1, AIPL1, NMUR1, TMEM132C, TIE1, LBX2, HBZ, BSX, KCNIP3, SLC28A3, UMODL1, DLX4, C8orf74, PLK5, SPDYE11, GNRHR, HEPHL1, DNAH2, LRRD1,
CIROZ, ANGPTL8, SELE, GBP4, NHLH2, ACER1, TCERG1L, SPRR2F, SLC2A2, TRIM31, BDKRB2, FYB1, SMIM41, SPMIP8, ZNF593OS, GREP1, RHEX, H3C14, MAJIN, TMEM270, MPIG6B, PCARE, CIROP, GATA3, CLEC6A,
PRDM6, CYP3A4, MSX2, GOLGA6L4, AXDND1, TNFRSF18, GDA, CAPN14, OR5H6, OR2A7, TMEM212, TFEB, AWAT2, C4orf50, NDP, ZNF683, ASIC4, GDF9, TAS1R1, C9, RBM44, SAA4, ATP2B3, EGFLAM, CARD6,
DNAH12, AMIGO1, CSTA, HSD17B13, KLHL6, BTNL9, AQP6, GML, ADAM7, OR56A4, LY6G6D, C9orf50, NTSR1, NTSR2, TSPAN32, CLEC4G, DES, PMP2, STAB1, CABP5, TPSB2, CCDC27, TBXA2R, IP6K3, RBBP8NL,
PHGR1, TM4SF19, CCNA1, CNGB1, GJC2, CRTAM, ITGAL, PRSS33, ACSBG2, WNT7A, ALOXE3, PPP1R14D, RGCC, HRCT1, THBD, ANKS4B, HLA-DQA1, NT5DC4, ITGA8, FOXG1, ZBED6, FGF17, GCM2, RNASE1, TRPM5,
TRPM1, GRAP2, TMPRSS12, LOXL4, SLCO1C1, ZNF648, PGM5, CDC14C, DEFB134, ZC3H11B, NUTM2F, TPRX1, MEIG1, FADS6, LKAAEAR1, PLGLB1, MAEL, S1PR1, ATP6V1G2, LRP3, CYB561D1, POC1A, TMTC3, TRERF1, RIPOR1,
NANOGP8, CMKLR2, KDM5C, NDFIP2, HEATR6, SHCBP1, SNX17, SLC16A8, SCNN1B, YPEL4, NPNT, CARMIL3, DRP2, DAG1, TAF2, PLD6, DZANK1, KCTD4, TMEM100, TUBG2, LACTB, LANCL3, SLC27A4, SCGB3A2, ANAPC15,
PANK3, KBTBD4, THEM6, SLC4A9, TUBB1, FANCD2OS, INSC, SESN2, CLDN20, ZNF860, CLCN3, PHYKPL, CAPZA1, NEK4, GRPR, AJUBA, ELF3, FGF1, JHY, ADAM33, DPEP3, MANSC4, TTLL11, KLHL8, DUSP16,
AKAP17A, ZNF530, KREMEN1, PREP, SLC43A1, RICTOR, DAGLA, EXPH5, ANKRD23, COBLL1, ATP5MC1, TBC1D5, NOTCH2

Decreased expression (131):
DKK2 SLC39A4 TYW1B TINCR VSTM2A HES4 CHADL CEBPA INHBA TSLP RAMP1 BHLHE40 PKLR SGK2 FAM156A MS4A12 FAM161B CHD5 ATP8B4 KCNE1 TDRD7 ANPEP SERPIND1 CATSPERT ZBTB16
SERPINA5 DUSP8 RHCE FKBP2 KLHL10 IRAG2 ODAD1 ERVV-2 CCNP MINDY4B RAMACL RAD9B GPR62 TMPRSS5 OVOL1 CNTFR CNGB3 IL16 EMILIN3 PLLP REP15 NHLH1 OR2F1 CGNL1 CCDC60
ECT2L EIF4G3 TLE2 TUBA8 IFITM1 GYPC KEL S100A11 PCCB KCTD14 ADCYAP1R1 IFRD1 PTRH2 SCN3B SERF1A SAMD14 RNF175 POGLUT1 ESCO2 RAB1B RBM8A PSAP DEMA1 APPL2 ZNF141
CTNNAL1 ACP1 UAP1L1 CCDC68 FLT3LG UEVLD SERF2 GARIN5A ADD1 NUP93 WNT5A SLC8A3 EXO5 FAM24B GRAMD2B SHISA6 ZNF853 ARL11 RNF5 PARD3 FXYD7 MLF2 ZFP36 ADIRF LIME1
GNAI1 DYNLT1 STIM2 AHSP SPATA16 TRAPPC4 FIS1 SLC43A2 ZNF397 GALNT13 MOGAT1 UBA52 L3MBTL4 PRDX6 SYNPR TMEM123 LENG9 MAPK6 GGT7 SPDYE17 TIMM50 UBB PI4K2B CGGBP1 AKAP19
HHIP CCL28 GPR157 ZNF384 ALG6 SRRM2
